# LJP006 HA1E 24H-BMS-387032-10

Organism: Homo sapiens
Source: Enrichr library LINCS L1000 Chem Pert
Set type: genes differentially expressed after treatment with a drug or compound
Resource: https://clue.io/

Up-regulated or higher (236):
A2M, ABCG1, ACKR3, ACP5, ADAMDEC1, ADCY1, ADD3, ADH1B, ALDH5A1, ANGPTL2, ANO1, AP3S1, APLP1, APOE, AQP1, AQP9, ARHGAP25, ARHGEF9, ASAH1, ASPN, BLNK, BTG2, C1QA, C1QB, C2,
C3, CA2, CADM1, CALR, CASP10, CCL18, CCL20, CCL4, CCL5, CCL8, CCRL2, CD44, CD47, CD74, CD9, CFB, CFD, CFH, CFI, CHI3L1, CHST1, CILP, CLEC7A, CLIC2, COL1A2,
COL3A1, COL5A2, COL6A1, COL6A2, COL6A3, CP, CPB1, CPE, CPM, CRTAP, CSTA, CTSC, CTSK, CTSS, CXCL10, CXCL11, CXCL9, CXCR4, CYB561, CYBB, DHRS3, DKK3, DYNLT3, EFHC2, EGFL6,
EGR1, ENPP2, EPCAM, EPHX1, FABP4, FBP1, FCGR1BP, FEZ1, FGG, FLT1, FMO2, FOLR1, FPR3, FRZB, GAGE3, GLT8D2, GM2A, GPNMB, GPR37, GSAP, GSN, GUSBP3, H1-2, H2AC6, H2BC5,
HCAR3, HCLS1, HLA-DQA1, HSD11B1, IDO1, IDS, IFI6, IFITM1, IFITM2, IFITM3, IGL, IGSF6, IL13RA2, IL1A, IL1B, IL7R, ISYNA1, ITFG1, ITM2A, KCNJ2, KCNK1, KMO, LAMP2, LAMP3, LAPTM5,
LDB2, LGALS3BP, LTBP1, LYN, LYZ, MAGEA3, MAGEA6, MAN1A1, MAN1C1, MDK, MECOM, MEIS2, MMP12, MMP9, MS4A4A, MSR1, MUC4, MXRA5, MXRA7, MYRF, NCF2, NDFIP1, NEBL, NMU, NR1H3,
NR4A2, NUCB1, OGFOD3, OLR1, OPTN, P2RX5, P2RY14, PCLO, PCOLCE, PDGFRA, PEG3, PGGHG, PLA2G7, PLAGL1, PLBD1, PLD3, PLEKHB1, PLTP, PLVAP, PPP1R16B, PPT1, PRAME, PRKAR2B, PRSS21, PSPH,
PTGS1, PTN, PTPRC, RARRES2, RBP4, RCAN2, RGCC, RGL1, RGS16, RNASET2, RPL31, RSAD2, SCG5, SCGB2A1, SCNN1A, SCPEP1, SEL1L3, SELENOP, SERPINA1, SERPINA5, SERPINA6, SERPINF1, SERPING1, SFRP4, SKP1,
SLAMF8, SLC1A3, SOD3, SPARCL1, SPDEF, SPINT2, SPON1, SSPN, ST18, STC1, SULF1, TCF4, TF, THBS2, TMEM231, TMEM45A, TMEM47, TMT1A, TOX, TPP1, TREM2, TSPAN13, TTC3, TUSC3, TWIST1,
TYROBP, VAMP2, VSIG4, VSNL1, VTCN1, VWA5A, WFDC2, XIST, YIPF3, ZFPM2, ZNF264

Down-regulated or lower (90):
HNRNPD, NOP56, CCNA2, EMP3, CXCL14, FZD7, AHNAK, PCNA, CSE1L, TPX2, AURKA, CKS2, KRT15, VAPB, NNMT, TUBB3, TRAPPC3, TBC1D4, CENPA, SYNCRIP, LDLR, S100A10, TNC, DCK, CBR3,
MBNL1, DNAJB1, TOP2A, CYTH1, CRK, FBL, HMOX1, NXN, BAG5, IGLJ3, KLF4, SH3BP4, XBP1, RAPGEF2, DLC1, PDS5A, KRT10, TBL1X, KRT7, UTP3, WDR82, TUBB4B, SCAND1, CRISPLD2, RASA1,
MRPS2, CENPU, EIF4E, UBR7, UBE2S, SRSF3, CYP1B1, BLCAP, SACS, PLK1, DNAJC9, HOXA10, ASCC3, MSH6, TRAM2, RCHY1, SLC16A3, LSM6, TXLNA, PSMG1, NFIL3, DKK1, GRSF1, MET, HMGCS1,
UBE2I, RAD23B, GLOD4, MELK, USP22, TIMM13, YWHAE, RPL36AL, LASP1, ATP1B1, CSNK1A1, SEPTIN11, SLC7A1, TIMM9, NCAPG
